Gene set: CRCGN012_HEPG2_24H:K03
Species: Homo sapiens
Database: Harmonizome dataset Carcinogenome Chemical Perturbation Carcinogenicity Signatures
Description: 2-chloroacetophenone 10.1 um perturbation at 24 h in HEPG2 (Carcinogenome)
Set type: small molecule perturbation
Association: gene-small molecule perturbation associations by differential expression of gene following small molecule perturbation
Measurement: gene expression by L1000 assay

Increased expression (25):
- GSTZ1 (glutathione S-transferase zeta 1)
- AMDHD2 (amidohydrolase domain containing 2)
- CSK (C-terminal Src kinase)
- STK10 (serine/threonine kinase 10)
- RPP38 (ribonuclease P/MRP subunit p38)
- HERC6 (HECT and RLD domain containing E3 ubiquitin protein ligase family member 6)
- CBR1 (carbonyl reductase 1)
- VAV3 (vav guanine nucleotide exchange factor 3)
- IKBKE (inhibitor of nuclear factor kappa B kinase subunit epsilon)
- RRAGA (Ras related GTP binding A)
- E2F2 (E2F transcription factor 2)
- JADE2 (jade family PHD finger 2)
- MAPKAPK5 (MAPK activated protein kinase 5)
- PIP4K2B (phosphatidylinositol-5-phosphate 4-kinase type 2 beta)
- ABHD6 (abhydrolase domain containing 6, acylglycerol lipase)
- CHMP6 (charged multivesicular body protein 6)
- CHN1 (chimerin 1)
- BACE2 (beta-secretase 2)
- ZNF589 (zinc finger protein 589)
- CCNF (cyclin F)
- SMARCD2 (SWI/SNF related BAF chromatin remodeling complex subunit D2)
- FZD7 (frizzled class receptor 7)
- CEP57 (centrosomal protein 57)
- GNAI1 (G protein subunit alpha i1)
- PCDHB11 (protocadherin beta 11)

Decreased expression (18):
- CDKN1B (cyclin dependent kinase inhibitor 1B)
- VAT1 (vesicle amine transport 1)
- IARS2 (isoleucyl-tRNA synthetase 2, mitochondrial)
- ST6GALNAC2 (ST6 N-acetylgalactosaminide alpha-2,6-sialyltransferase 2)
- CTSD (cathepsin D)
- DNAJA3 (DnaJ heat shock protein family (Hsp40) member A3)
- LDHD (lactate dehydrogenase D)
- PEG10 (paternally expressed 10)
- PRPF4 (pre-mRNA splicing tri-snRNP complex factor PRPF4)
- ADI1 (acireductone dioxygenase 1)
- FIS1 (fission, mitochondrial 1)
- SLC35F2 (solute carrier family 35 member F2)
- MRPS2 (mitochondrial ribosomal protein S2)
- TES (testin LIM domain protein)
- DDIT4 (DNA damage inducible transcript 4)
- GNA11 (G protein subunit alpha 11)
- RAI14 (retinoic acid induced 14)
- RFC2 (replication factor C subunit 2)
